Gene list: CRCGN013_HEPG2_24H:J23
Species: Homo sapiens
Database: Harmonizome dataset Carcinogenome Chemical Perturbation Carcinogenicity Signatures
Description: CH-223191 1.31 um perturbation at 24 h in HEPG2 (Carcinogenome)
Set type: small molecule perturbation
Association: gene-small molecule perturbation associations by differential expression of gene following small molecule perturbation
Measurement: gene expression by L1000 assay

Increased expression (23):
CHN1, ABCC5, BACE2, LCN2, MYLK, SFTPB, CBR3, GPER1, TIAM1, GATA2, PRR15L, HLA-DMA, HOOK2, TCFL5, IKBKE, NOSIP, HEBP1, TBP, PTPRG, XK, DYRK3, TGFBR2, TPSAB1

Decreased expression (25):
LDHD, ST6GALNAC2, ZNF586, PCNA, ZDHHC6, TRIB3, C2CD5, GNAS, ZNF587B, OXA1L, TLCD3A, LOC124907782, TLR4, ALDH7A1, ZNF134, CCNB1, SLC35F2, MAP7, TSEN34, ZNF304, NEUROG1, ZNF550, ETFB, AGO4, PPWD1
